Organism: Homo sapiens
Source: Enrichr library LINCS L1000 Chem Pert
Set type: genes differentially expressed after treatment with a drug or compound
Resource: https://clue.io/

Up-regulated or higher (68):
- ABHD2 (abhydrolase domain containing 2, acylglycerol lipase)
- ADH5 (alcohol dehydrogenase 5 (class III), chi polypeptide)
- ALG12 (ALG12 alpha-1,6-mannosyltransferase)
- ANP32A (acidic nuclear phosphoprotein 32 family member A)
- APOB (apolipoprotein B)
- APOOL (apolipoprotein O like)
- ARID5A (AT-rich interaction domain 5A)
- ASAP3 (ArfGAP with SH3 domain, ankyrin repeat and PH domain 3)
- ASCL3 (achaete-scute family bHLH transcription factor 3)
- ASRGL1 (asparaginase and isoaspartyl peptidase 1)
- ATP6V0C (ATPase H+ transporting V0 subunit c)
- ATXN10 (ataxin 10)
- AVIL (advillin)
- BAX (BCL2 associated X, apoptosis regulator)
- BCL6 (BCL6 transcription repressor)
- C2CD5 (C2 calcium dependent domain containing 5)
- CBLL1 (Cbl proto-oncogene like 1)
- CCDC91 (coiled-coil domain containing 91)
- CD40 (CD40 molecule)
- CDC14A (cell division cycle 14A)
- CDH3 (cadherin 3)
- CDHR1 (cadherin related family member 1)
- CENPM (centromere protein M)
- CGGBP1 (CGG triplet repeat binding protein 1)
- COL8A2 (collagen type VIII alpha 2 chain)
- CREB1 (cAMP responsive element binding protein 1)
- CYP2W1 (cytochrome P450 family 2 subfamily W member 1)
- DNAJC6 (DnaJ heat shock protein family (Hsp40) member C6)
- EDNRB (endothelin receptor type B)
- ERAP1 (endoplasmic reticulum aminopeptidase 1)
- ERLIN1 (ER lipid raft associated 1)
- FBXO11 (F-box protein 11)
- FLJ11292
- FOXO4 (forkhead box O4)
- FSTL3 (follistatin like 3)
- GRID2 (glutamate ionotropic receptor delta type subunit 2)
- GRM4 (glutamate metabotropic receptor 4)
- HDC (histidine decarboxylase)
- HEBP1 (heme binding protein 1)
- HEMK1 (HemK methyltransferase 1, mitochondrial release factors N(5)-glutamine)
- HLF (HLF transcription factor, PAR bZIP family member)
- HLTF (helicase like transcription factor)
- HSD17B11 (hydroxysteroid 17-beta dehydrogenase 11)
- IFNA2 (interferon alpha 2)
- INO80B (INO80 complex subunit B)
- ITGBL1 (integrin subunit beta like 1)
- LMO4 (LIM domain only 4)
- LONRF3 (LON peptidase N-terminal domain and ring finger 3)
- MAIP1 (matrix AAA peptidase interacting protein 1)
- NHLRC2 (NHL repeat containing 2)
- NR3C1 (nuclear receptor subfamily 3 group C member 1)
- NR3C2 (nuclear receptor subfamily 3 group C member 2)
- PACSIN3 (protein kinase C and casein kinase substrate in neurons 3)
- PHKB (phosphorylase kinase regulatory subunit beta)
- PROM1 (prominin 1)
- RAE1 (ribonucleic acid export 1)
- SNCA (synuclein alpha)
- TCERG1 (transcription elongation regulator 1)
- THAP11 (THAP domain containing 11)
- TRIB3 (tribbles pseudokinase 3)
- TRIM13 (tripartite motif containing 13)
- ZSCAN2 (zinc finger and SCAN domain containing 2)
- ZSCAN5A (zinc finger and SCAN domain containing 5A)
- ZSWIM1 (zinc finger SWIM-type containing 1)
- ZWILCH (zwilch kinetochore protein)
- ZWINT (ZW10 interacting kinetochore protein)
- ZXDB (zinc finger X-linked duplicated B)
- ZXDC (ZXD family zinc finger C)

Down-regulated or lower (57):
- ZZEF1 (zinc finger ZZ-type and EF-hand domain containing 1)
- CASQ2 (calsequestrin 2)
- ZZZ3 (zinc finger ZZ-type containing 3)
- GYG2 (glycogenin 2)
- ECEL1 (endothelin converting enzyme like 1)
- ARHGDIB (Rho GDP dissociation inhibitor beta)
- DAXX (death domain associated protein)
- GRN (granulin precursor)
- FGFR3 (fibroblast growth factor receptor 3)
- NTRK2 (neurotrophic receptor tyrosine kinase 2)
- GPLD1 (glycosylphosphatidylinositol specific phospholipase D1)
- GTF2A1 (general transcription factor IIA subunit 1)
- SLC38A7 (solute carrier family 38 member 7)
- FCAR (Fc alpha receptor)
- NR4A3 (nuclear receptor subfamily 4 group A member 3)
- REEP4 (receptor accessory protein 4)
- WASF3 (WASP family member 3)
- GPATCH3 (G-patch domain containing 3)
- DIDO1 (death inducer-obliterator 1)
- PODXL (podocalyxin like)
- PLXNA1 (plexin A1)
- ATP6V0E1 (ATPase H+ transporting V0 subunit e1)
- CDK16 (cyclin dependent kinase 16)
- SOX11 (SRY-box transcription factor 11)
- CSGALNACT2 (chondroitin sulfate N-acetylgalactosaminyltransferase 2)
- EIF5A (eukaryotic translation initiation factor 5A)
- OXCT1 (3-oxoacid CoA-transferase 1)
- ARHGAP33 (Rho GTPase activating protein 33)
- HSPA13 (heat shock protein family A (Hsp70) member 13)
- PLPBP (pyridoxal phosphate binding protein)
- VPS26C (VPS26 endosomal protein sorting factor C)
- CDK10 (cyclin dependent kinase 10)
- ARHGAP32 (Rho GTPase activating protein 32)
- ADRB2 (adrenoceptor beta 2)
- ITCH (itchy E3 ubiquitin protein ligase)
- CLEC7A (C-type lectin domain containing 7A)
- NQO2 (N-ribosyldihydronicotinamide:quinone dehydrogenase 2)
- STAT5B (signal transducer and activator of transcription 5B)
- OGDH (oxoglutarate dehydrogenase)
- ARMH3 (armadillo like helical domain containing 3)
- SLC29A1 (solute carrier family 29 member 1 (Augustine blood group))
- PLSCR2 (phospholipid scramblase 2)
- ELAVL4 (ELAV like RNA binding protein 4)
- PKLR (pyruvate kinase L/R)
- KIFBP (kinesin family binding protein)
- RIMS2 (regulating synaptic membrane exocytosis 2)
- MICALL1 (MICAL like 1)
- MAP3K12 (mitogen-activated protein kinase kinase kinase 12)
- CD40 (CD40 molecule)
- GUCY1A2 (guanylate cyclase 1 soluble subunit alpha 2)
- FAT1 (FAT atypical cadherin 1)
- RFX1 (regulatory factor X1)
- HK1 (hexokinase 1)
- DKC1 (dyskerin pseudouridine synthase 1)
- HBB (hemoglobin subunit beta)
- H2AC8 (H2A clustered histone 8)
- CD320 (CD320 molecule)

Gene list: CPC017 A549 24H-ag-879-10.0
